CPC014 VCAP 24H-tretinoin-10.0
Homo sapiens, Enrichr library LINCS L1000 Chem Pert

Set type: genes differentially expressed after treatment with a drug or compound
Resource: https://clue.io/

Up-regulated or higher (76):
TGFBR2, RFPL2, SLC22A1, CRYGB, ATP5MJ, DYRK2, RREB1, CRYGA, SLC35F2, TCEA2, KCNK1, IGFBP1, AP2B1, RNASEH2A, PLCB3, PPP1R14B, SOX11, PLXDC1, ADSS2, PODXL, SSTR3, ACO2, ERBIN, PTGES, RFX1,
ADAMTS7, NOP14-AS1, ADCY2, TMCO1, SLC30A10, IL15, CDH2, GNPDA1, APOA1, CRYGC, PSME1, RPL18, ARIH2, APOE, ELF5, WWC2, SIKE1, BOP1, SATB1, RGS5, EPRS1, PIGH, SLC3A2, CALU, ABCB6,
RPA1, KLHL20, RIMS2, APRT, ODAD2, IL1B, FAM120A, IQGAP1, SPINK2, PLXNA1, NALF2, NPEPL1, GTPBP4, ANXA11, EDA2R, APOOL, ITGB5, EED, CLEC7A, PDE4DIP, AKT1, FOLH1, JMJD7, CDKN2D, ALOX12,
SOD2

Down-regulated or lower (14):
- TRAPPC6A (trafficking protein particle complex subunit 6A)
- FLT1 (fms related receptor tyrosine kinase 1)
- DCP1A (decapping mRNA 1A)
- GPR161 (G protein-coupled receptor 161)
- CYP4F12 (cytochrome P450 family 4 subfamily F member 12)
- INVS (inversin)
- ACSL5 (acyl-CoA synthetase long chain family member 5)
- DNAH3 (dynein axonemal heavy chain 3)
- ATF7IP (activating transcription factor 7 interacting protein)
- ITSN1 (intersectin 1)
- SPTAN1 (spectrin alpha, non-erythrocytic 1)
- KDM4C (lysine demethylase 4C)
- APAF1 (apoptotic peptidase activating factor 1)
- APEH (acylaminoacyl-peptide hydrolase)
